Organism: Homo sapiens
Source: Harmonizome dataset LINCS L1000 CMAP Signatures of Differentially Expressed Genes for Small Molecules
Set type: small molecule perturbation
Association: gene-small molecule associations by differential expression of gene following small molecule perturbation
Measurement: gene expression by L1000 assay

Increased expression (87):
- 1060P11.3
- AGR2 (anterior gradient 2, protein disulphide isomerase family member)
- AHCYL1 (adenosylhomocysteinase like 1)
- ALG8 (ALG8 alpha-1,3-glucosyltransferase)
- ARL4A (ARF like GTPase 4A)
- ARL4C (ARF like GTPase 4C)
- ASNS (asparagine synthetase (glutamine-hydrolyzing))
- BCL2A1 (BCL2 related protein A1)
- BHLHE40 (basic helix-loop-helix family member e40)
- BNIP3 (BCL2 interacting protein 3)
- CCL20 (C-C motif chemokine ligand 20)
- CCN3 (cellular communication network factor 3)
- CCP110 (centriolar coiled-coil protein 110)
- CCT2 (chaperonin containing TCP1 subunit 2)
- CHI3L1 (chitinase 3 like 1)
- COA1 (cytochrome c oxidase assembly factor 1)
- COL6A1 (collagen type VI alpha 1 chain)
- COMP (cartilage oligomeric matrix protein)
- CXCL8 (C-X-C motif chemokine ligand 8)
- DARS1 (aspartyl-tRNA synthetase 1)
- DDX21 (DExD-box helicase 21)
- DKC1 (dyskerin pseudouridine synthase 1)
- DUSP22 (dual specificity phosphatase 22)
- EGR3 (early growth response 3)
- ENO2 (enolase 2)
- EPHX1 (epoxide hydrolase 1)
- ERO1A (endoplasmic reticulum oxidoreductase 1 alpha)
- FAM162A (family with sequence similarity 162 member A)
- FCGR2B (Fc gamma receptor IIb)
- FOSL1 (FOS like 1, AP-1 transcription factor subunit)
- G0S2 (G0/G1 switch 2)
- GLA (galactosidase alpha)
- GMDS (GDP-mannose 4,6-dehydratase)
- GPI (glucose-6-phosphate isomerase)
- HK2 (hexokinase 2)
- HOXB6 (homeobox B6)
- HSPD1 (heat shock protein family D (Hsp60) member 1)
- HSPE1 (heat shock protein family E (Hsp10) member 1)
- HSPH1 (heat shock protein family H (Hsp110) member 1)
- IDS (iduronate 2-sulfatase)
- IER3 (immediate early response 3)
- IGF1 (insulin like growth factor 1)
- INSIG1 (insulin induced gene 1)
- KCTD12 (potassium channel tetramerization domain containing 12)
- KRT14 (keratin 14)
- LCP1 (lymphocyte cytosolic protein 1)
- LGR5 (leucine rich repeat containing G protein-coupled receptor 5)
- LTF (lactotransferrin)
- NAMPT (nicotinamide phosphoribosyltransferase)
- NEFL (neurofilament light chain)
- NME1 (NME/NM23 nucleoside diphosphate kinase 1)
- NOLC1 (nucleolar and coiled-body phosphoprotein 1)
- NOP56 (NOP56 ribonucleoprotein)
- ODC1 (ornithine decarboxylase 1)
- PAICS (phosphoribosylaminoimidazole carboxylase and phosphoribosylaminoimidazolesuccinocarboxamide synthase)
- PGK1 (phosphoglycerate kinase 1)
- PID1 (phosphotyrosine interaction domain containing 1)
- PPIF (peptidylprolyl isomerase F)
- PRR7 (proline rich 7, synaptic)
- PSAT1 (phosphoserine aminotransferase 1)
- QKI (QKI, KH domain containing RNA binding)
- RANBP1 (RAN binding protein 1)
- RPIA (ribose 5-phosphate isomerase A)
- SERPINA1 (serpin family A member 1)
- SFN (stratifin)
- SLC1A4 (solute carrier family 1 member 4)
- SLC30A1 (solute carrier family 30 member 1)
- SLC39A6 (solute carrier family 39 member 6)
- SLC39A8 (solute carrier family 39 member 8)
- SLC7A1 (solute carrier family 7 member 1)
- SLC7A11 (solute carrier family 7 member 11)
- SLIT2 (slit guidance ligand 2)
- SOX9 (SRY-box transcription factor 9)
- SRGN (serglycin)
- STAR (steroidogenic acute regulatory protein)
- STIP1 (stress induced phosphoprotein 1)
- TARS1 (threonyl-tRNA synthetase 1)
- TFF3 (trefoil factor 3)
- TGOLN2 (trans-golgi network protein 2)
- TMX1 (thioredoxin related transmembrane protein 1)
- TREM1 (triggering receptor expressed on myeloid cells 1)
- TSPAN7 (tetraspanin 7)
- TSPAN8 (tetraspanin 8)
- UGDH (UDP-glucose 6-dehydrogenase)
- UTP20 (UTP20 small subunit processome component)
- VEGFA (vascular endothelial growth factor A)
- ZNF586 (zinc finger protein 586)

Decreased expression (106):
ADGRG6, AHNAK, ALDH1A3, AQP3, ARHGDIB, ATP1B1, BEX3, CAMK2N1, CAV1, CCN2, CCNG2, CD55, CDC42, CDC42EP3, CDKN1B, CEACAM6, CEP68, CITED2, CLTB, COL1A1, COL1A2, CRIM1, CRYBG1, CSRP1, CTBP2,
DAB2, DAPK1, DDX60, EFEMP1, EFNA1, EIF5A, ERBB2, FILIP1L, FN1, FXYD5, FZD2, GABRP, GADD45B, GATA3, GRK5, HBP1, HLA-DQA1, HLA-DQB1, HMOX1, HPGD, HSD17B2, ID1, ID3, IFI27, IFITM1,
INAVA, INPP5F, ISG15, JUP, KIFBP, KLHDC2, LBH, MBNL2, MDK, MGP, MYOF, NBR1, NIPSNAP1, NOL3, NR2F6, OPN3, OXTR, PCMTD2, PDCD4, PDGFA, PDZK1IP1, PGLS, PLAAT4, PLAC8, PLEKHA5,
POSTN, PSCA, PXDN, RAB31, RFX5, S100A11, SERPINE1, SH3TC1, SMPDL3A, SPARC, SPINT1, STMN1, STON1, SWAP70, TFPI2, TGFB2, TGFBI, TIPARP, TMSB15A, TP53I3, TPM1, TPM2, TRIM22, TRIP6, TUBA1A,
UBE2L6, UCHL1, VGLL1, XIST, YBX3, YPEL5

Set: BRD-K16189898_CHIR-99021_BT20_24_h_10_um
